# CPC019 PC3 24H-BRD-K74486276-10.0

Organism: Homo sapiens
Source: Enrichr library LINCS L1000 Chem Pert
Set type: genes differentially expressed after treatment with a drug or compound
Resource: https://clue.io/

Up-regulated or higher (40):
- ATF1 (activating transcription factor 1)
- GBE1 (1,4-alpha-glucan branching enzyme 1)
- CLTA (clathrin light chain A)
- GTPBP8 (GTP binding protein 8)
- NAXD (NAD(P)HX dehydratase)
- CEBPD (CCAAT enhancer binding protein delta)
- GNB5 (G protein subunit beta 5)
- ADAR (adenosine deaminase RNA specific)
- APOE (apolipoprotein E)
- CBFA2T2 (CBFA2/RUNX1 partner transcriptional co-repressor 2)
- CAPN9 (calpain 9)
- GRM5 (glutamate metabotropic receptor 5)
- SPICE1 (spindle and centriole associated protein 1)
- ATP2B1 (ATPase plasma membrane Ca2+ transporting 1)
- ABL1 (ABL proto-oncogene 1, non-receptor tyrosine kinase)
- CTSE (cathepsin E)
- BAX (BCL2 associated X, apoptosis regulator)
- DSG2 (desmoglein 2)
- CHRDL1 (chordin like 1)
- ASMTL (acetylserotonin O-methyltransferase like)
- GHR (growth hormone receptor)
- CA12 (carbonic anhydrase 12)
- BATF (basic leucine zipper ATF-like transcription factor)
- TANC2 (tetratricopeptide repeat, ankyrin repeat and coiled-coil containing 2)
- GNAI3 (G protein subunit alpha i3)
- RETREG2 (reticulophagy regulator family member 2)
- EP400 (E1A binding protein p400)
- DR1 (down-regulator of transcription 1)
- DLGAP1 (DLG associated protein 1)
- HNRNPH3 (heterogeneous nuclear ribonucleoprotein H3)
- CIZ1 (CDKN1A interacting zinc finger protein 1)
- HDC (histidine decarboxylase)
- NOS3 (nitric oxide synthase 3)
- ADH5 (alcohol dehydrogenase 5 (class III), chi polypeptide)
- DEFB1 (defensin beta 1)
- PTK2B (protein tyrosine kinase 2 beta)
- CLN8 (CLN8 transmembrane ER and ERGIC protein)
- DNAI2 (dynein axonemal intermediate chain 2)
- GADD45B (growth arrest and DNA damage inducible beta)
- CLDN7 (claudin 7)

Down-regulated or lower (16):
- BRD3OS (BRD3 opposite strand)
- CNOT4 (CCR4-NOT transcription complex subunit 4)
- CST8 (cystatin 8)
- CUL9 (cullin 9)
- DNASE2 (deoxyribonuclease 2, lysosomal)
- EED (embryonic ectoderm development)
- GNAS (GNAS complex locus)
- IKBKE (inhibitor of nuclear factor kappa B kinase subunit epsilon)
- IL13RA1 (interleukin 13 receptor subunit alpha 1)
- IMPDH1 (inosine monophosphate dehydrogenase 1)
- ITGA2 (integrin subunit alpha 2)
- ITPR2 (inositol 1,4,5-trisphosphate receptor type 2)
- LRCH1 (leucine rich repeats and calponin homology domain containing 1)
- NR2E3 (nuclear receptor subfamily 2 group E member 3)
- PRPF4 (pre-mRNA splicing tri-snRNP complex factor PRPF4)
- SMC4 (structural maintenance of chromosomes 4)
